Organism: Homo sapiens
Source: Enrichr library LINCS L1000 Chem Pert
Set type: genes differentially expressed after treatment with a drug or compound
Resource: https://clue.io/

Up-regulated or higher (26):
ATP2B4 CA12 DDHD2 DDX3Y DENND2D GPM6A HLA-C HOPX KIT KRT6A NDRG1 NT5DC2 PEX11A PIK3R1 PPBP PTN PTP4A3 RARRES1 SCGB2A2 SELENBP1 SFTPA2 SFTPB SLC1A1 SLC2A5 SMYD3
TENT5A

Down-regulated or lower (55):
- ADIRF (adipogenesis regulatory factor)
- CYTL1 (cytokine like 1)
- DNAJC6 (DnaJ heat shock protein family (Hsp40) member C6)
- NT5E (5'-nucleotidase ecto)
- EVI2A (ecotropic viral integration site 2A)
- SGK1 (serum/glucocorticoid regulated kinase 1)
- DLC1 (DLC1 Rho GTPase activating protein)
- PTGER4 (prostaglandin E receptor 4)
- CSGALNACT1 (chondroitin sulfate N-acetylgalactosaminyltransferase 1)
- DOCK4 (dedicator of cytokinesis 4)
- COMP (cartilage oligomeric matrix protein)
- S100P (S100 calcium binding protein P)
- CCN1 (cellular communication network factor 1)
- DKK3 (dickkopf Wnt signaling pathway inhibitor 3)
- FAM171A1 (family with sequence similarity 171 member A1)
- GDF15 (growth differentiation factor 15)
- PDLIM4 (PDZ and LIM domain 4)
- KRT23 (keratin 23)
- NNMT (nicotinamide N-methyltransferase)
- CHST15 (carbohydrate sulfotransferase 15)
- FGFR2 (fibroblast growth factor receptor 2)
- ITGB1BP1 (integrin subunit beta 1 binding protein 1)
- PELI1 (pellino E3 ubiquitin protein ligase 1)
- PHLDA1 (pleckstrin homology like domain family A member 1)
- FAS (Fas cell surface death receptor)
- DHCR24 (24-dehydrocholesterol reductase)
- ARNT2 (aryl hydrocarbon receptor nuclear translocator 2)
- FN1 (fibronectin 1)
- DDX21 (DExD-box helicase 21)
- PLAU (plasminogen activator, urokinase)
- PSPH (phosphoserine phosphatase)
- CXCL5 (C-X-C motif chemokine ligand 5)
- CXCL12 (C-X-C motif chemokine ligand 12)
- SFRP1 (secreted frizzled related protein 1)
- PSAT1 (phosphoserine aminotransferase 1)
- DUSP6 (dual specificity phosphatase 6)
- SNAI2 (snail family transcriptional repressor 2)
- LPAR1 (lysophosphatidic acid receptor 1)
- GAS6 (growth arrest specific 6)
- FST (follistatin)
- CAB39 (calcium binding protein 39)
- IFRD2 (interferon related developmental regulator 2)
- BEX4 (brain expressed X-linked 4)
- DNAJA3 (DnaJ heat shock protein family (Hsp40) member A3)
- RAP1GAP2 (RAP1 GTPase activating protein 2)
- ENPP2 (ectonucleotide pyrophosphatase/phosphodiesterase 2)
- TFPI2 (tissue factor pathway inhibitor 2)
- ID1 (inhibitor of DNA binding 1)
- STC1 (stanniocalcin 1)
- G0S2 (G0/G1 switch 2)
- JUN (Jun proto-oncogene, AP-1 transcription factor subunit)
- INA (internexin neuronal intermediate filament protein alpha)
- HOXC6 (homeobox C6)
- SST (somatostatin)
- SOX9 (SRY-box transcription factor 9)

Set: LJP006 HS578T 3H-AS-605240-3.33
